EPR-BT20
Homo sapiens, Enrichr library LINCS L1000 Ligand Perturbations

Set type: genes differentially expressed after treatment with a ligand
Resource: https://clue.io/

Up-regulated or higher (166):
ACTG2, ACTN1, ADORA2B, AKAP12, ALDH1A3, AMIGO2, ANXA1, AREG, ATF3, AXL, BHLHE40, C3orf52, CAB39, CARD10, CCN1, CCND1, CD200, CD44, CD52, CD58, CDH1, CDKN1A, CEACAM6, CNN1, COL14A1,
COL6A2, COL6A3, COQ8A, CSTA, CTNNAL1, CTSC, DDX10, DDX21, DES, DUSP2, DUSP4, DUSP5, DUSP6, E2F2, EDNRB, EFHD2, EGR1, EGR2, EGR3, EIF4A1, EIF5A, EMP1, EPCAM, EREG, ETS2,
F2RL1, FABP5, FADS1, FAM3C, FHL2, FILIP1L, FN1, FOSB, FOSL1, FSD1, G0S2, GABPB1, GAL, GAS7, GDF15, GEM, GPRC5A, GPX2, GYPC, HBEGF, HEPH, IER2, IER3, INHBA, ISG20,
JAG1, JUN, JUNB, KAT6B, KCNE4, KIAA0753, KLF10, KRT81, LAMB3, LAMC2, LGALS3, LIF, LMOD1, LPAR6, MAFF, MAPKAPK3, MICAL2, MIR22HG, MLXIP, MS4A1, MYC, MYH11, MYLK, NBL1, NIBAN1,
NID1, NOLC1, NOP16, NR4A1, NR4A2, NR4A3, NT5E, NUP98, PCP4, PDGFD, PHLDA1, PHLDA2, PLAT, PLAU, PLAUR, PLN, PLPP1, PMP22, PRNP, PRR7, PTPRE, PYGB, RAB38, RESF1, RNF128,
RRM2, S100A1, S100P, SERPINE2, SFRP1, SFRP4, SHC1, SINHCAF, SLC20A1, SLC27A2, SLC2A3, SLC35G2, SMC1A, SMTN, SORBS1, SPON1, SPRY2, ST6GALNAC2, STK17A, STX1A, SYT1, TFF1, TFF3, TFRC, TGFA,
THBS1, TIAM1, TIMP3, TLCD3A, TM4SF1, TMEM158, TOX3, TPM2, TRBC1, TRIB1, TRIB2, TUBB2A, TUBB6, WFDC2, WWTR1, YRDC

Down-regulated or lower (154):
ABAT, ACKR3, ADI1, AHCYL2, ALAD, ALDH2, ALOX5AP, ANOS1, APPBP2, ASAP3, ATP5MC2, ATP6V1D, AUTS2, BEX3, BGN, BLNK, BMI1, C1orf56, C6orf62, CA12, CCNG2, CD163, CEP70, CLIC3, CLU,
COL5A1, COLEC12, COMMD3, COPA, CP, CRABP2, CTSB, CXCL5, CYP4B1, DBI, DDAH2, DDX3Y, DSC2, EFEMP1, EFNA1, EIF1AY, EXT1, FAM30A, FGG, FOXN3, FTH1, GAGE3, GALNT10, GATA2, GFAP,
GGPS1, GNA15, GNAS, GPM6B, GSTA4, H2AC6, HERC5, IFI44, IFI44L, IFNAR1, KDM5D, KLHDC10, KRT4, LEFTY2, LIMCH1, LMO4, LOX, LRIG1, LRRN3, LTF, MAGEA3, MAGEA6, MARCKS, MECOM, MFAP2,
MN1, MT1F, MYCN, MZB1, NBPF10, NCOA2, NDUFS6, NDUFS8, NDUFV1, NEAT1, NEBL, NEDD9, NEFL, NFATC3, NFKBIA, NRCAM, NUPR1, PAPSS2, PAX6, PBX1, PDE4DIP, PDZD2, PEG10, PEX11A, PFN2,
PIK3C2B, PKIA, PLBD1, PTCH1, PTGDS, PTN, PTPN6, RAD21, RALGPS1, RBM34, RBM8A, RHOB, RND3, RXRA, S100A8, SCARB2, SCYL3, SELENOP, SFTPC, SLC1A3, SLC26A2, SLC2A5, SLC35F2, SLC4A4, SLC7A7,
SMYD3, STAB1, SYCP2, TAGLN2, TECR, TF, TFAP2A, TLE1, TM4SF4, TMT1A, TNS3, TRAK2, TRPS1, TSC22D3, TSKU, TTC39A, TWIST1, UFM1, VAMP4, VPS28, VPS72, VSIG4, VTCN1, WSCD1, WWC3,
ZIC1, ZNF185, ZNF22, ZNF395
